Organism: Homo sapiens
Source: Harmonizome dataset CM4AI KOLF21J CRISPRi Gene Perturbation Atlas
Set type: gene perturbation
Association: gene-gene perturbation associations by differential expression of gene A following perturbation of gene B
Measurement: gene expression by RNA-seq

Increased expression (395):
DUS3L, ZDHHC24, CHKB, HBQ1, ACAA1, HAUS3, KCTD5, CHRNA4, ZNF860, KCNK10, SAYSD1, DNAH6, FOXP4, MARS2, AFP, TRAIP, TMEM45B, MAPK8IP1, ZNFX1, HSPB8, SLC46A1, MATN4, CD1D, DDIT4L, NDRG2,
RNF152, ZNF546, C17orf67, PNMA3, PLEKHO2, CAPN10, OAS3, MEGF10-DT, NNAT, NAA80, CAMKK1, ENG, INSL3, UCMA, C19orf18, FTCDNL1, PDE11A, RNF144B, NAXD, GUCY1B1, GLIS1, KTI12, CALCOCO1, ARMC7, TSBP1,
TOMM34, CTRL, RXFP1, IRAK3, DPEP1, IL2RB, KCNB1, CRB2, RNF166, DPYS, ATXN7L2, BICC1, TERT, RAI2, SPATA31A6, IL17RA, DYRK1B, SPX, C19orf38, ZNF668, TINAGL1, SEMA6C, CHRNB1, MITF, VCX,
GORASP1, PDLIM3, MYO1F, RUNDC3A, VSTM2A, LIPT2, CCDC38, MX2, CCNE2, NRROS, ZNF792, CA3, PPT2, HCST, MOGAT3, HAPLN4, ZNF615, SLCO1B1, ARRDC1, C1orf21, LIPT1, KIF25, SHD, FREM3, CCL2,
MTTP, B3GNT5, DCUN1D3, SLC15A3, CACNA1F, COLQ, SLC16A8, ADAM33, CD300A, GABRA4, LRRIQ1, CCT3, MYCT1, LCN12, RXFP3, ZNG1C, LMTK1, LSM11, STAC2, HNF1A, PNPLA5, PNPLA1, RBM46, SCART1, BCKDHA,
DRC4, BARX1, GLIPR1L2, LENG1, PIWIL4, ZIK1, ZNF256, TBX3, VWA5A, TMEM190, ZNF607, MEIOC, STPG4, RIPOR3, CRACDL, EOLA1, CARMIL2, KY, FKBP6, EMID1, KCNQ5, LEAP2, BATF3, GIPR, NEURL4,
DNAJC30, TRIM32, VASN, ARHGEF38, UBXN6, OR2A14, FAM3B, ZNF584, ZNF283, ENPP4, ABCC9, STKLD1, CD4, CFAP70, ZC3H11A, KIRREL2, MVK, IL11RA, NAPSA, FGF21, MAP3K7CL, CILP2, PROKR1, TBX22, PPP1R15A,
DNAI2, HCN2, TMEM235, DOLK, COL6A6, COL6A3, GOLGA6L9, ZSWIM3, RHOBTB2, BIK, SERTAD4, TRIM62, LGALS7B, C5orf58, SLC4A10, RILP, TMEM229B, OR2A5, COLEC10, MYL5, ZNF674, NLRC3, CDC20B, POF1B, SIT1,
LETM2, PHYHIP, ANKRD65, ZNF784, CDHR1, JAKMIP3, FAM163B, ZNF547, FJX1, SCX, OTUB2, TRADD, PCDHGA2, MUS81, F10, CHST4, LMF2, SMYD2, GABRE, FBXL3, HS3ST1, C8orf58, FOXP2, PCDHGB7, SPTBN4,
CCDC159, ABCG2, HHAT, ARHGAP27, VIL1, ZNF57, RFX5, MR1, MUC12, ISLR, AKR7A3, SIPA1, C4orf36, KCTD18, KCTD16, QPCT, GLDN, MAGEL2, PPFIA4, RASA4, PLA2G2C, ACACB, PACRG, PLA2G6, NICN1,
GSDMA, PTCH2, AOAH, INCA1, SVOPL, MS4A8, SEC14L6, TEKT2, DENND1C, EMILIN3, SNCB, ANKRD20A1, LRRK2, AP5Z1, CHRNA9, MOB3C, ITGA11, TCTA, MAT1A, ITGB4, ZGLP1, RNF207, CFP, STYXL1, IFITM10,
UAP1L1, SHBG, CASR, ANKRD42, TRMT10B, MLKL, SAP25, EIF3CL, FOXP3, SYTL5, TRPM4, NR4A1, ANPEP, EFR3A, OLFML2B, CEP41, RASGRF1, NLRX1, ARID5A, DEF6, CD37, HACD4, GPRASP1, EPSTI1, SGK2,
TRPM8, COL5A1, ABHD6, LPXN, AK9, FGF14, ARHGEF25, PEX11B, TSACC, LPAR5, RAB3IL1, DCHS1, LPAR6, MCF2, XG, CD86, KCNJ14, KCNJ13, NBPF11, ERCC6, GLI4, TRIB3, DERL2, CENPE, USP15,
NDUFA13, CADPS, EXOSC8, FBXO10, PLEKHA6, GUCD1, HSPA13, CALCB, TSPAN31, PLXNA1, LNPEP, AEBP2, SRRM2, CYRIB, LANCL2, RTN3, RBM43, LAPTM4A, ARPC1A, CKMT1B, TUT1, WFDC2, CTDSP2, CHMP7, EEF1E1,
FOXN2, USP44, SMYD5, PSMA2, ZMYM6, COX6B1, ZFAND6, RPL27A, UGGT1, RNF141, BOC, RNF187, YIPF3, CILK1, ORMDL2, KIFC1, FAM13A, CHCHD2, RPS14, INPP5D, HEATR4, AK2, GPC5, MCC, RCN2,
APRT, USP33, ELOC, LPIN2, TSLIG3B, RAC1, CPEB1, PIP4K2C, RUMY1, SUN2, KLK10, LRRC27, ZNF883, ZNF630, MROH7, IL6R, YTHDF1, ZNF678, NDUFAF2, ANKRD10

Decreased expression (184):
FER1L5, SBF2, DYSF, CAPN2, CYRIA, MKKS, AFF2, STIM2, CLIP1, GLIPR2, MGAT3, ST8SIA1, RBL1, RHOU, TCF15, OTX2, ZNF852, PSTPIP1, PIGG, SETD1A, ADSS1, IL1RAP, LTBP3, SLC7A7, C6orf47,
AP4M1, VPS37C, TMEM213, ZKSCAN2, LY6E, SLC26A6, CYTIP, UQCRHL, KDM6B, LDLRAP1, ASPNAT, ZNF800, C5orf63, ETNK2, MAPRE3, CCDC71L, MPP1, PLEKHG1, ADCYAP1R1, PGBD4, CAMSAP3, PARP9, EFTUD2, TRPC3, WFDC1,
ATOSA, RELT, PCDHB2, PINLYP, CFAP91, ZNF624, KLF8, TIGD5, PPOX, NHLRC2, LPCAT4, LPCAT2, PPCDC, ZNF416, TMEM185B, VGF, WDR91, DYNLT3, GCH1, ESYT2, WDR24, PAMR1, HDAC11, PLA2R1, DIABLO,
SLC25A15, NEMP2, FAAP24, TSPAN10, AQP5, UBN2, PSMD1, A1BG, PRKAR1B, SVIP, SLC25A23, CLPP, ATP10A, NUP42, SLC35A5, SPATA33, TRAM1, OBSL1, NAGK, OGG1, HUNK, DOK5, EPRS1, TRMT10C, ZBTB5,
MFSD12, PYGO2, STRN, CROCC, H2AC25, WDR48, ALKBH4, MEGF8, MSH2, SLC22A17, FBXO44, ZNF439, GSS, NCLN, TEAD3, PHYHD1, SMG8, RP9, FXYD1, TCEAL5, SORCS3, EVC, HEXIM1, CNFN, GSTA4,
DHX35, DNAI4, RAPGEF4, SIDT2, LLGL1, LY75, RIC8A, NPHP4, ZNF776, ACY1, RCE1, ZDHHC8, SMPDL3B, NEDD4, BCL7A, JDP2, TMEM79, KAT5, NPIPA1, ARID3B, SNTG1, MARCHF1, ZNF646, CARD19, ZNF329,
GPN3, SRBD1, SEC61B, ECE1, MIB1, DPYSL2, PABPC4, CSKMT, RPS6KA6, HERC6, COL2A1, SPRED3, ASB18, SBNO2, DOK6, BRMS1, CCNQ, CALML4, AIG1, TRMT11, USP4, GANAB, DNAJC3, TMEM9, HNRNPH3,
FCGRT, HDAC7, ZNF280C, UQCRC1, FOCAD, PA2G4, SCAMP5, HK2, SRGAP3

Gene set: RPS7
ribosomal protein S7. Ribosomes, the organelles that catalyze protein synthesis, consist of a small 40S subunit and a large 60S subunit. Together these subunits are composed of 4 RNA species and approximately 80 structurally distinct proteins. This gene encodes a ribosomal protein that is a component of the 40S subunit. The protein belongs to the S7E family of ribosomal proteins. It is located in the cytoplasm. As is typical for genes encoding ribosomal proteins, there are multiple processed pseudogenes of this gene dispersed through the genome. [provided by RefSeq, Jul 2008] (NCBI Entrez Gene Database, 6201)
